Gene set: BA-86-AL61_0.1uM
Species: Homo sapiens
Database: Harmonizome dataset NIBR DRUG-seq U2OS MoA Box Gene Expression Profiles
Description: Dose=0.1uM, Dasatinib, Inhibitors of Signal Transduction Pathways;Bcr-Abl Kinase Inhibitors;Src Kinase Inhibitors;Bruton's Tyrosine Kinase (BTK) Inhibitors targeting ABL1, ABL2, BTK, FYN, LCK, MAPK12, SRC, YES1 (Novartis, 3062316)
Link: https://pubchem.ncbi.nlm.nih.gov/compound/3062316
Set type: drug perturbation
Association: gene-drug perturbation associations by differential expression of gene following drug perturbation
Measurement: gene expression by RNA-seq

Increased expression (39):
ID3, KRT81, EEF1D, RPS11, RPLP2, FBXW5, CRYAB, MZT2B, RPL28, PPDPF, MYL2, MDK, MYL9, FTL, NME4, S100A6, RPSA, TNNT1, ITM2C, PCOLCE, NOP53, SERP1, DDTL, RPS2, C11orf24,
PPIC, CREB3L4, PAFAH1B3, DPEP3, MRPL34, C12orf57, C8orf82, BLVRB, PPP1R14B, HCFC1R1, JDP2, F2R, PSMB7, MRPL13

Decreased expression (12):
- SERPINE1 (serpin family E member 1)
- FHL2 (four and a half LIM domains 2)
- HNRNPA2B1 (heterogeneous nuclear ribonucleoprotein A2/B1)
- CLPTM1L (CLPTM1 like)
- CDCA2 (cell division cycle associated 2)
- TPM1 (tropomyosin 1)
- ACTG1 (actin gamma 1)
- CALM2 (calmodulin 2)
- CCT7 (chaperonin containing TCP1 subunit 7)
- RBM3 (RNA binding motif protein 3)
- HNRNPD (heterogeneous nuclear ribonucleoprotein D)
- EIF4G2 (eukaryotic translation initiation factor 4 gamma 2)
